Gene list: BRD-K49103536
Species: Homo sapiens
Database: Harmonizome dataset LINCS L1000 CMAP Chemical Perturbation Consensus Signatures
Set type: small molecule perturbation
Association: gene-small molecule associations by differential expression of gene following small molecule perturbation
Measurement: gene expression by L1000 assay

Increased expression (213):
MRE11, PIK3R3, CA8, PIK3C2B, ADAT1, CTSC, CDR1, ACSF2, PDCD6, IKZF2, FAT1, MBTPS2, PSD3, MFSD11, SLC16A10, CCDC30, LIMS1, NUDT13, EN2, HFE, TCIM, GATAD1, STRA6, GOLGA6A, ATG14,
DIP2A, MXRA5, DNAJC12, BTBD18, PRDM13, FBXW12, PPP1R9A, SCIN, MRTFB, SLCO2B1, KIR2DL4, RAD51AP1, EEF1AKMT3, STX4, CSAD, SLC35E3, PLA2G4A, APOD, NPY6RP, MSRA, PODNL1, SERTAD3, ZNF226, PDK3, NRN1,
NUP43, DAB2, CPM, ITPR1, INSL4, CROT, GSTT2, FMR1, STAM2, RPL23AP32, SMO, MTCL2, PGRMC1, H2AJ, WBP11, IL1R1, ALG13, DCPH1, ZNF273, SLC34A2, ETNK1, RARRES1, TRIM9, ADAMTS9, FGFR1,
DNMT1, OLAH, KRABD4, GABRA6, NEK9, GABRA4, ADGRL3, KRIT1, PLP2, TSPAN9, ACO1, SAP30, PCLO, AGA, GPR171, LRCH3, NFIB, CDK2, TRIM32, FAM114A1, ZNF652, PPCS, PCDHGB5, TAS2R14, HAUS2,
GPHN, UBQLN2, HSD17B11, MDM2, TRAF1, PRKAR1A, FPR3, PIR, GHR, ADORA3, CX3CL1, PEX12, ITGA10, TDRD12, CD163, TUSC3, PRR14L, ZNF160, CSN2, HGSNAT, RAMP3, IL9R, PRR11, THBS3, BIRC3,
IRF2, IKBKE, TOPBP1, SERPINA6, PPIC, MITF, IKBKB, LINC00667, MPL, EYA1, FGF1, MRFAP1L1, SNRPA1, C1RL, DCT, CCT6A, SAV1, ADGRG6, NAP1L1, DENND4C, EOLA2, SLC30A1, LIMS3, PLAGL1, GNG10,
GTF2H2B, ZNHIT3, VPS13C, TRIM38, NEIL1, ZC2HC1C, SPOP, VSIG4, TMEM208, ZNF195, BET1, NUDT6, PDE3B, ISLR, YEATS4, ATP8B1, UPF3B, RNF185, PLA2R1, CA1, TBC1D15, ENTPD1, MDK, KMO, DYRK4,
ORAI3, ZNF701, COMT, TMEM50A, PON2, DHX40, TMEM248, PSMC2, ZNF75D, CLIC2, COXFA4, KLHL3, DNAJC10, DAPP1, FCGR2B, TCTN3, ZNF84, ANXA7, PATJ, POLR2J4, FMO1, BDH2, ZNF721, FAM174B, LRRC37A3,
RGS17, ETV1, NFS1, WWP2, DCHS2, DELE1, CCNO, SLC13A3, MCM3AP, LRRC49, FGF20, XRCC2, THUMPD1

Decreased expression (270):
RPIA, CFL1, CALY, ASB6, DHX34, ZFP36, MAP2K2, NMRK2, CD1D, UBE2S, STX11, ZNF787, PJA1, NLRP3, ROBO4, APOBEC3A, MUC6, BAK1, NCF1C, BRMS1, DSC2, ARMC6, CLCN1, EPN1, EEF2,
NTRK1, SYT5, MAL, ATP1A3, MAST1, SLC17A6, LGALS2, CNOT3, NR1I2, GPR135, FRS3, PRMT2IP, LTK, NID1, ECSIT, RNF126, NFKBIL1, AP2S1, OTOR, ADISSP, LILRA4, PITPNM1, XRCC6, ATP5F1D, CCDC88C,
UBE2M, SPOUT1, FCN1, PCYT2, TCF15, ESM1, ATP13A2, TOP6BL, DBP, WDR1, AVP, GRK6, CST3, PWWP3A, FUT7, GJD2, LILRA3, SLC1A5, PPP6R1, ZFTRAF1, CCDC70, MED20, SMG5, SERPINB2, COL4A2,
ATP8A2, EXTL1, BIK, MZB1, TMEM160, IL1RN, KRT16, APC2, ARF1, GCDH, SRY, NDUFV1, CDH15, MYL7, SH3BP2, BCL11A, TSPAN4, LILRB3, NOC2L, INTS3, SLC43A1, MEST, LGALS4, APLP1, FFAR3,
CLPB, PTCRA, TNNT2, TIMM44, CLDN6, SAMHD1, DAPK3, GMDS, PI3, SHISAL1, GIPC1, PCBP3, COLGALT1, ELK1, FAM30A, TBKBP1, TACR3, KCNK5, SDHAF1, PLD3, CLTCL1, CDK9, MBD3, TONSL, SST,
HAND2, BBC3, RYR1, SARS2, TOLLIP, STRN4, ESD, ERCC2, RBM14, CDKN2D, SPRR3, MYL11, PAK2, KCTD15, RNF126P1, EXTL3, FGF21, CHAF1A, PNOC, NPPA, ARHGEF1, FGR, NTN1, SPRR2B, BORCS8,
TUBA1C, ACVR2A, IGFALS, MAST3, GADD45A, CHRNE, STX10, IFITM3, FUT1, SIX5, ANKRD2, BYSL, S1PR2, RBM38, DYSF, TUSC2, FZR1, ABHD8, RPLP2, RRP9, SLC38A12, SNTG2, FAM53B, POMC, KCNS1,
HOXD10, CHST15, TMEM59L, MYH8, MYOG, EHBP1L1, DDX49, RAB35, PDGFB, PROC, SSBP3, MYL10, ATAD3A, CIC, DOK3, CD79A, KLK10, CORO1B, HES2, NDUFS7, CHGA, KPTN, GAB2, RUVBL2, SLC26A1,
ACTA1, A1CF, CHST8, CARTPT, COL4A1, USP5, ZBTB7B, MTERF3, FST, TAC3, ASAP2, ISOC2, AEN, PNMA3, NCLN, ATP11B, PAK3, FLNA, BSG, SAE1, MYH7B, AUNIP, GSTM2, TGM1, P2RY2,
GET1, MIIP, CACTIN, LILRA2, BOP1, RASGRP2, RFXAP, CBX4, PRKACA, PADI4, ATG3, UQCRC1, TRIM28, SIGLEC5, KRT6A, ACTC1, CD300C, TMEM184B, AOAH, EPS8L3, EHD4, FOXRED2, FLT3, PALLD, KRT24,
RPS6KB2, INS, MMP17, AGPAT1, GRK2, CES1P1, LILRB2, PKN1, NOTCH1, LCP1, FXYD6, ATOH1, MISP, SLAMF7, H1-10, ARID3B, ZNF185, ZBTB18, CDC25A, ADH1C
